Set: FES knockdown 96h HA1E
Species: Homo sapiens
Database: Enrichr library L1000 Kinase and GPCR Perturbations
Set type: genes differentially expressed after knockdown, knockout, mutation or overexpression of the named gene
Resource: https://clue.io/

Up-regulated or higher (300):
ABHD10, ABRAXAS2, ADAM18, ADCY1, ADGB, ADGRV1, ADM2, ADRA1B, AGAP2, AKAP5, AKAP6, ALDH5A1, ANGPT4, ANKS1B, AP4E1, ARPIN, ATP2B3, ATP5F1B, ATXN7L3B, AVPR1A, AVPR1B, AZGP1P1, B4GALT6, BCO1, BEGAIN,
BID, BTN2A3P, C19orf73, CACNA2D1, CALCR, CALY, CAV2, CBFA2T2, CCDC30, CCDC85B, CCDC87, CCNP, CCR4, CD177, CD44, CD80, CDC40, CDH6, CDK20, CDK7, CEP72, CFAP46, CHD1, CHRNA6, CHRNB4,
CINP, CLDN11, CLXN, CMKLR2, CR1, CSTA, CXCR4, CYP2D6, CYP2R1, DBF4B, DDX4, DIAPH3, DNAI2, DNASE2, DOC2B, DOCK5, DRC3, DRP2, DSCR4, DSTNP2, ECT2, EFNA2, EHF, ELL, ELOVL5,
ENOPH1, ENTPD5, EPB41L4A-DT, EPM2A, EPO, ERG, ERH, ETAA1, EXD3, FAM13C, FAM204A, FAM76A, FAR2, FBXO22, FGF22, FGF6, FLJ42627, FLT4, FOXD3, FPR3, FSCN3, FSTL4, FUT5, GABRB1, GABRG2,
GALNT8, GBX2, GHSR, GJB1, GJB3, GNAT1, GNAT2, GNG13, GOLGA5, GOLGA8G, GPC1, GPR135, GPR4, GPRASP3, GRIA1, GRIA4, GRIP1, GSG1, HCG4B, HCG9, HDAC3, HES2, HESX1, HGC6.3, HLA-DRB6,
HMGN5, HMHB1, HOXB3, HOXB6, HPS1, HS6ST1, HTR7, HTR7P1, IFNA2, INSL5, INVS, ITGAE, JUND, KCNC4, KCNJ14, KCNJ3, KCNK13, KCNQ3, KDM3A, KIR3DX1, KLHL11, KRT35, KRT85, LAG3, LCN1,
LGI1, LILRA1, LINC00588, LLPH, LOC100130354, LOC100170939, LOC100287483, LOC100507164, LOC284244, LOC441204, LRRC1, LRTM1, LUZP2, LYZL6, MAGEB4, MAGOH, MAGOH2P, MAML3, MAMLD1, MAP3K20, MAPK11, MC2R, MCF2, MED14, MED25,
MINDY2, MMP27, MORN1, MRPL34, MTX2, MYO5A, MYO7B, NDOR1, NDUFAF4, NEUROG3, NFS1, NLGN4X, NOL10, NOP14, NOVA2, NPC1, NR4A1, NR5A1, NSMAF, OGFR, OMP, OR1F2P, OTUD7B, P2RX2, PACS1,
PCDHB8, PCIF1, PDZD2, PEX5L, PHF24, PHLDA2, PICALM, PITPNM3, PKD2L2, PLEKHH3, PLG, PLP1, PPIAL4A, PPP2R2D, RAB30, RAB35, RALY, RASL10A, RBMS2, RGS6, RIBC2, RNASEH2B, RNF17, RPL23AP7, RPS4X,
RTEL1, S100A1, S1PR5, SAP30L, SCN9A, SCRN3, SECTM1, SERPINB3, SERPINB4, SERPINF2, SLC10A3, SLC2A2, SLC8A1, SLCO1A2, SNRPA, SNX15, SON, SOX2, SPOCK3, SPR, SSTR1, STAU1, STX6, SYT12, TAAR2,
TACR1, TAFAZZIN, TAS2R14, TBC1D10B, TBL3, TBX1, TBX6, TESPA1, TEX28, TEX41, THNSL1, TLX3, TMCO6, TMEM231, TNFRSF10D, TNNI3K, TOPBP1, TOR1B, TRMT2A, TRMT61A, TRPM6, TRPM8, TRRAP, TSGA10, TTC21B,
TTLL12, TTLL5, TUBAL3, TUBGCP2, TUBGCP4, UBQLN3, UBQLN4, UGT2A3, USP27X, WRNIP1, WWP2, XRCC6, ZBTB7C, ZFP37, ZMYND10, ZNF205, ZNF280B, ZNF391, ZNF442, ZNF493, ZNF606, ZNF780B, ZNF84, ZNRD2, ZXDB

Down-regulated or lower (300):
TOP3A, ZNF335, SCNN1D, RHBG, ERBB2, LGALS1, IKBKG, CD2BP2, MACROH2A2, CPN1, PELP1, ZNF813, CACNA1B, TRIM66, PGS1, NAGLU, SDF2, MTRF1, S1PR4, RUNX2, CCIN, ZXDC, NPEPL1, POLR3K, AP2B1,
ZNF473, PAAF1, CNTN1, EMID1, FILIP1L, THRAP3, OLFML2B, VCP, USE1, GALNT10, LMAN2L, SRRM1, FZD2, ARMH3, FAM107A, CRYGD, SIRT1, PPP1R2, DYRK1A, S100PBP, CELSR3, MARK2, AKR7A2, RAC2, BIN3-IT1,
MRPS18A, SHBG, S100A6, RNF216, MAP4K2, NBAS, DDAH1, PSMA7, PGPEP1, DCTN5, EP300, SFRP5, C6orf47, ESD, RPL22, UXT, OS9, BARX2, RBM10, CDKL2, MLXIPL, DCP1A, ACOX1, FSTL1, SGF29,
EEF1G, CEP68, RFX2, TRAPPC3, ZSWIM8, TEAD1, ZNF24, MLPH, WDR48, GPATCH3, ACTL7B, PRDM1, CDC20, CSF2, ORAI2, TOM1L2, NDE1, ENTREP3, GJA1, CCNB1IP1, TBCB, IER3, WFS1, RPS13, SPTBN2,
KHSRP, PDCD6, GRIK5, ALG8, QPCTL, SAP18, ANK2, DNM1, PRPF18, GATAD2A, PLK3, MYBBP1A, ZSCAN12, MED18, RNF111, ITPKC, GCHFR, KCNG1, MYLK, RPL13A, DENND5B, AVP, LOC145678, EMC3, IGHG1,
ARMC8, RETSAT, RPL23A, ZNF143, ODAD2, MYO7A, RPL32, NR1I3, PSMB6, HMGB1, PNLIP, ANXA2P3, RPSA, GIGYF2, SND1-IT1, CBX5, BRD4, MAP3K12, LIMS2, HNF4A, DHX40, KAT5, ADAM8, INTS6, ZFP30,
TIMM10B, HAUS5, AQP6, LHX5, P2RX3, POFUT1, PRPF6, LMF1, RAPGEF2, BRMS1, QTMAN, PDPK1, ZNF609, FGFR1, GEMIN4, OCA2, LYN, RPS27, SEC13, VIM, RPLP1, CLUL1, SCIN, FAN1, SMARCD1,
DDX51, CHRNA1, CBX6, OR7A17, PVALB, YIPF4, SART1, NAA80, SQSTM1, IL16, KIAA0586, RPL12, ANKRD28, CELF2, PRDM13, PCDHA3, CENPO, KIAA0485, ZNF274, SAP30L-AS1, BORCS6, TSG101, EVPL, GSTM3, RPL30,
CBY1, CPNE6, THEM6, PLEKHA2, EHD1, SFSWAP, SLC52A2, ARMC9, RENBP, MRPS16, CD63, NKAPD1, CRH, BOP1, PPP3CB, BAAT, TOMM22, OPLAH, SFT2D2, TSPO2, UPK3B, ATP9B, SPC25, CHRNA2, DPP3,
SPTAN1, FGF18, CBX8, RPL41, KYAT1, ATP6V0D1, PUF60, RPS15A, VPS9D1, TMCO1, ESR1, CDKN2A-AS1, CARM1, KIFC3, PBX2, GMEB1, INTS14, GLB1, RPL19, SMARCC2, C1orf159, USP19, MCTS1, ADAM20, SOCS6,
TXNRD2, TMEM164, LOC100129250, AOC3, FBXO9, CCND1, KRT37, MINK1, TMF1, DMD, DNAJB12, PROSER1, CASKIN2, WWTR1, ADRB2, ASIC2, NPPB, GREB1L, NDUFA13, AHCYL1, PCCB, NLGN4Y, HMGXB3, TASOR, SIRAL2,
SSR3, HAUS6, NDUFA9, TEP1, ASB1, USH1C, DHRS12, ABLIM3, CERT1, MEF2D, NHLH1, TSKS, DYNC1I1, ABHD8, NDUFA1, GK, RRAGB, SUPT20H, SCN2B, NDUFA7, TRAK2, NFATC2IP, BMS1, CYP20A1, DISC1
